Gene set: Erlotinib_NCI-H460
Species: Homo sapiens
Database: Harmonizome dataset Tahoe Therapeutics Tahoe 100M Perturbation Atlas
Description: Erlotinib perturbation in NCI-H460 cell line (Tahoe Therapeutics)
Set type: drug perturbation
Association: gene-drug perturbation associations by differential expression of gene following drug perturbation
Measurement: gene expression by RNA-seq

Increased expression (100):
PSD3 ADAMTS6 SLC2A3 NRCAM RAD51B PDE4D IMMP2L NALF1 MSN RABGAP1L SLC2A13 CDC42BPA RAB3B EPB41L3 GBE1 GRAMD1B FTH1 BCAR3 MAML3 SH3KBP1 NFE2L1 PCBP3 ITGA2 RPS2 DOCK4
NPAS2 VMP1 UTY PITPNC1 SMOC1 SRGAP1 CDH11 APLP2 DISP1 SPTBN1 PAPPA2 RGS2 CITED2 CD109 COL4A5 DCBLD2 PHLDA1 TNFRSF19 PRELID2 EXOC4 NBEA NIBAN1 SKAP2 FBXL17 ANO6
ZMIZ1 MTR DST CCDC6 NTSR1 MCFD2 INHBA EPC2 ZC3H12C NHSL1 TENM3 CLMN CARD16 TENM2 MBD5 THSD4 EFNA5 AUTS2 GLIS3 UACA SERPINB11 NRG1 ZFP36 YWHAG GPRIN3
POTEF SLC20A1 EXOC6B PYGL SLC39A8 RAPH1 MAF TBC1D8 FER ITPK1 ARB2A CSRP1 EHBP1 ZBTB20 CHL1 CCSER2 ITPR2 TBC1D5 STK24 COL4A6 ITGA6 ATM KLF12 TMEM178B LRP12

Decreased expression (100):
HSP90B1, GAPDH, HSPA5, PTMA, FTL, FN1, TMSB10, TM4SF1, TPT1, VIM, SPAG9, ASPH, HSP90AA1, PABPC1, PGK1, CANX, ERO1A, RPLP1, NAP1L1, NUCKS1, RPS24, RPS6, RPL35A, S100A10, EIF4A1,
GNAS, WSB1, ELL2, PDE3A, ACTG1, RPL19, ANXA2, TFPI2, RPS19, NDRG1, RBM39, RPL12, RPS8, RPL23, WDR45B, RPS27A, MORF4L2, RPL31, MT2A, KDM3A, S100A6, CD55, ARID4B, RBPJ, RPL37A,
SCD, TXNRD1, HSPD1, RPL34, DDIT4, GOLGA4, CALR, CXCL8, KPNB1, ABL2, RPL7A, RPL36A, RPS23, PALLD, RPLP2, CRIM1, PDIA4, OGA, RTN4, HLA-B, TGFBI, RPS3, MYOF, SLC7A11, HNRNPU,
RPS29, USP3, PRRC2C, WAC, ATP1B3, PDIA3, POLR2A, RPL38, LAMA1, COL5A2, CNOT2, RAP1B, VDAC1, PKM, SOD2, KMT2E, LMAN1, KMT2C, RPS16, RPL26, TAF1D, TRIO, GDA, SMYD3, HNRNPH1
